Gene set: GSE150679 CdCl2 PostnatalDay1 Mm Liver
Species: Homo sapiens
Database: Enrichr library Diabetes Perturbations GEO 2022
Study: GSE150679
Set type: genes differentially expressed in disease samples or models against controls
Resource: https://appyters.maayanlab.cloud/#/Gene_Expression_T2D_Signatures

Up-regulated or higher (197):
HEPHL1, FSD2, RBPJL, COX7A1, MYH2, LHX4, CRHR2, RAPSN, RBM24, MYOZ2, SCNN1G, PPP1R3A, JPH1, PSCA, UCN2, XIRP2, TTC16, ACTC1, CACNG1, NOL3, KISS1, ART5, TNNT1, IGLL1, SLC9A2,
RBP2, TMEM156, CYP1A1, CPSF4L, KLHL40, ACTA1, MALL, HHATL, SLC25A34, MB, MLF1, PGAM2, MYO18B, SGCA, MYOG, MYOZ1, PLB1, WSCD1, MYL2, CAV3, MNDA, ATP1B4, AMY2B, MYF6, LYPD3,
DIO1, VGLL2, TRIM55, SCGB1A1, FABP3, SGCG, CKM, KRT14, CMYA5, SMPX, ENTPD3, HEPACAM, RPL3L, INMT, PPP1R1A, KCNK7, TRIM54, SCGB3A2, TBX1, SMIM10L2A, NKX2-1, PMFBP1, NPY, SRL, PVALB,
LDB3, CILP, EGFL6, ACTN2, DMKN, CKMT2, MYOD1, HMCN2, LEFTY1, RAB15, ZBED6, POPDC1, AQP5, AHCY, GPRC5A, KRT13, BARX2, CACNG6, RYR1, GDF1, VWC2, CFAP100, NECTIN4, EEF1A2, SLC37A2,
MYH7, CDH15, ITGB1BP2, NAT1, ACTN3, MYH8, SFTPB, TNNT3, CHRNG, MYOM2, KCNH1, CLDN18, MYBPC1, ATP6V1C2, LRRC23, MYBPC2, MYH4, SLC6A14, FBP2, CASQ1, CYSLTR2, KY, NCCRP1, TFF3, TTN,
SYNPO2L, CACNA1S, OBSCN, SFTPC, SYNPO2, CTSK, ZBTB7C, CALML3, ASB12, HSPB1, RBFOX1, LRRN4, SLN, TMEM182, DHRS7C, MYL3, KRT6A, ART1, PRR32, CHRND, JSRP1, ATP2A1, CERS3, AKAP6, ADPRHL1,
SYPL2, SLC15A2, SEC14L3, MYOT, COX6A2, ADGB, KLHL41, CCDC158, APOBEC2, AK1, MYLK2, ADAMTSL3, MYH1, KRT5, LGI3, INSM1, FBXO40, HRC, ZDBF2, AMPD1, TBX15, TCEAL7, TNNC2, LAD1, TRIM72,
TNNI2, PKD1L2, TNNI1, LMO1, ABRA, CASQ2, KRT15, FOXE1, KCNJ11, MYH3, TXLNB, PITX1, MYL1, KRT4, TRDN, GLOD5, SCNN1B, MYPN, CLIC3, SMTNL1, MYH6, ORM2
